# Bisoprolol (hemifumarate)_C32

Organism: Homo sapiens
Source: Harmonizome dataset Tahoe Therapeutics Tahoe 100M Perturbation Atlas
Set type: drug perturbation
Association: gene-drug perturbation associations by differential expression of gene following drug perturbation
Measurement: gene expression by RNA-seq

Bisoprolol (hemifumarate) perturbation in C32 cell line (Tahoe Therapeutics)

Increased expression (100):
VGF MAGI2 IMMP2L FN1 GPC6 MDGA2 NLGN1 FMN1 FRMD4A IGFBP5 PITPNC1 COL19A1 PDE10A TNNC1 PRELID2 DCBLD2 NAV1 SERPINE2 TNFRSF19 LRMDA HIVEP3 NAV3 PCDH7 MACROD2 NPC1
OXR1 DST EHBP1 FBXL7 ASPH SNTB1 ITPR1 GBE1 CDK14 CTTNBP2 ST6GALNAC3 NPAS2 EXOC4 CUX1 ATXN1 RAD51B BACE2 AGAP1 NAV2 SETBP1 LINGO2 AHNAK CPEB2 ADAM19 FHIT
TMTC2 GALNT18 ZNF704 MMP16 MAML3 DYNC1H1 PTPRD ARNT2 SCFD2 NEGR1 GMDS SEPTIN9 TAS2R14 RUNX1 SAMD4A SOX5 ST3GAL6 LARGE1 PALM2AKAP2 ZSWIM5 ST6GAL1 RFX7 SMYD3 PACSIN2 ZBTB20
IGF2BP3 FGF13 RNF213 NHSL1 CHD9 IFI16 ANKRD36 GNAQ PHC2 NAALADL2 BABAM2 GHR KIAA1549L RBMS3 PKP4 PARVB TBC1D22A ALMS1 LSAMP CFAP20DC BCAS3 FBXL17 NRCAM TULP4 STRIP2

Decreased expression (100):
GAPDH NDRG1 HSP90B1 VIM KMT2E NAMPT ERO1A RBPJ PABPC1 MT2A MKLN1 HILPDA PDIA4 HSPA5 CDC73 WSB1 IFRD1 ZNF292 NUP58 RNF145 FTL POLR2A COPA P4HA1 RYBP
COG5 ANXA2 KDM5B UBE2H IGFBP3 NT5C3A PDIA3 UBR5 PTMA KMT2C WDR45B SLC2A3 HSP90AB1 EGR1 RLF TMSB10 CALR LOC102724023 DSCAM NPR2 P4HB HELZ CCNL1 RHEB ADM
DDIT4 EGLN1 DYRK1A S100A6 EPS8 FMNL2 PTPN12 APLP2 FOSL1 FOSB LOC112694756 INSIG2 RAB7A FNDC3B PHF21A UBC YBX1 RPLP1 UBA6 SRPK2 REV3L PFKFB4 KHDRBS1 SEC24A CD109
RBM39 IFITM3 GOLGA4 UBE2D3 FYN JUN ARIH1 RAB1A XPO1 KDM3A SSBP2 MAP3K2 RPS19 SSBP3 NFAT5 PNPLA8 NEDD4L USP3 RBM33 MEF2A CABIN1 NAP1L1 FOS ARRDC3 TAX1BP1
